# GSE243491 1 V 0 OXALIPLATIN MOUSE

Organism: Mus musculus
Source: Enrichr library RummaGEO DrugPerturbations 2025
Set type: genes differentially expressed after treatment with a drug or compound
Resource: https://rummageo.com/

Up-regulated or higher (300):
Hnrnpa0 Atg4b Mapkap1 Zbtb7b Rrp1 Trim8 Tada2b Lmna Ltbr Sigirr Atf6 Cdc42se2 Fam222a Hps6 Map3k11 Med16 Flywch1 Tnfaip1 Rxra F12 Ptov1 Vps35l Arhgdia Gcat Anapc2
Dnpep Pfkl Tspan4 Vars1 Abcf1 Ogdh Apom Anapc7 Gltpd2 Igfbp2 Hsd11b1 Ccar2 Hnf4a Ctsf Nubp2 Surf4 Cldn1 Fn1 Tbl3 Slc12a4 Pgam1 Exoc3 Rnf185 Rtn3 Ahsg
Mbd3 Dnaaf5 Ifrd2 Wwc2 Mthfd1 Cyp39a1 Smpd1 Hs6st1 Stat3 Ppp1r14b Ints5 Hnrnpf Unc119b Ctdsp2 Ctsc Fndc3b Prpf19 Nlrx1 Desi1 Sil1 Ado Pik3ap1 Rprd1b Cfb Pgk1
Tapbpl Eef2 Qpctl Eif4g1 Tor2a Prkcsh Dctn2 Ppme1 Itgb5 Sptlc2 Cttn Aldh8a1 Rnf216 Lrp10 pc Mbtps1 Serpinf2 Ruvbl1 Slc30a10 Sympk Lgmn Fem1a Aldh3b1 Actr1b Adprh
Xkr8 Aars1 Rtn4rl1 Pi4k2a Slc5a6 Eftud2 Abhd16a Myo1e Exoc7 Agpat2 Bahd1 Ddx21 Uba1 Ehd1 Spsb3 Actl6a Mthfd1l Clpb Wwp2 Bckdha Uggt1 Coasy Aldoa Eif3b Zfp553
Mgrn1 Iars1 Il4ra Dpp9 Prpf31 Slc17a4 Capn10 Sack1g Maea Gfra1 Sptlc1 Cyc1 Zbtb42 Wbp11 Actr1a Chmp6 Ppp2r1a Tmie Parp1 Ap2a1 H6pd Mdh2 Smpdl3b Syne4 Fzr1
Snrpb Bop1 Ncstn Thop1 Bcl2l1 Nherf1 Map3k4 Btd Pde12 Plbd2 Enho Ankrd9 Slc6a8 Dctn1 Tsen34 Atic Galnt2 Uqcrc1 Fto Dhx29 Phf23 Abcf2 Cyfip2 Ddx54 Keap1
Tfip11 Iars2 Pwp1 Dtx4 Ajuba Ubac2 Chst14 Hnrnpab Shb Fkrp Pde9a Aldh2 Eml2 Pkdcc Vps33a Ddb1 Lonp1 Wrap73 Xylt2 Epas1 Nrbp1 Tm9sf1 Vps18 H13 Cd164
Gart Stt3a Psmd3 B4galnt1 Trpc4ap Plin5 Slc61a1 Asph Pawr Ergic3 Tspan7 Tars1 Lrrc14 Akt1 Ap3b1 Gps1 Mmp14 Proz Ythdf1 Yipf3 Samm50 Mttp Bmal1 Dpagt1 Rufy1
Srpra Pepd Vps53 Ap2a2 Itih1 Trappc12 Emc10 Stt3b Slc37a3 Ctbp1 Ap1b1 Os9 Myh9 Pgp Arap1 Pih1d1 Adck1 Caln1 Nags Cant1 Isy1 Bri3bp Ttc39a Pnkp Cpn2
Tesk1 Lrp5 Lman1 Efhd2 Frmd8 Flot1 Slc2a8 Slc38a12 Slc35f6 Xpo5 Bcar1 Srp68 Ppm1g Wrnip1 Cdipt Rorc Sh3bp5 Cul1 Orai1 Qprt Pxdc1 Sigmar1 P3h1 Mars1 Mogs
Adcy1 Irf2bp1 Snd1 Rpn2 Fbxw8 Map7d1 Tmem115 Trim32 Slc35c1 Rmnd5b Shroom2 Itih4 Ppt2 Mcrs1 Ssrp1 Glul Cndp2 Avpr1a Pter Rab1b Zfand3 Ncln Itm2c Ext2 Pja1

Down-regulated or lower (38):
Abhd18 Acer1 Adgrf4 Amn1 Ankrd12 Ankrd34c Bclaf3 Carf Ccdc39 Ccnl1 Cd46 Cfap77 Clk1 Cpne9 Cst6 Cyp46a1 Dnajc10 Exd1 Fam227a Fgf6 Hoxd11 Hycc2 Mas1 Mterf3 Orc4
Pcsk2 Pcsk4 Plgrkt Pts Resf1 Rexo5 Rxfp1 Sfpq Sla2 Spata1 Tspo2 Wnt16 Zbtb20

Study: GSE243491
